CPC002 VCAP 6H-mifepristone-10.0
Homo sapiens, Enrichr library LINCS L1000 Chem Pert

Set type: genes differentially expressed after treatment with a drug or compound
Resource: https://clue.io/

Up-regulated or higher (10):
AAGAB, ADRA2A, AMDHD2, BABAM2, CCDC144A, EHD2, EPS15, KAT8, LHCGR, PLCE1

Down-regulated or lower (32):
DNAJC22, RBM6, BBS4, CAB39, NPM1, ZNF839, CSGALNACT2, ZNF93, ZNF84, CBX8, ZSCAN16, ZP2, ARMH3, ZZEF1, HTR3A, SMNDC1, PTMA, POLR1HASP, ZYX, ZNHIT1, NR4A2, ZNF862, PSMG1, ZNF91, ZNRF4,
HLA-DRA, BLK, RPAP1, ZRSR2, ZNF821, RFX5, ZPBP
